# SLC35E4

Organism: Homo sapiens
Source: CM4AI KOLF21J CRISPRi Gene Perturbation Atlas, Harmonizome

Up-regulated genes (232):
PRR22, USHBP1, MMP7, C5orf58, PTTG1IP, KAZALD1, UBE2Z, TREX2, SLC25A34, LYL1, STX8, EBF4, CFAP141, AMACR, NAALAD2, TRIM74, SIAH3, KLK14, TMEM131L, SMIM45, MAMLD1, LYZ, ECM1, SERGEF, TOMM20L,
PGPEP1, MINDY4B, BHLHE40, PPBP, PGA5, PHB2, PRSS41, ATP5PB, CCR6, MAGI2, KCNE1, IMPG1, GPRC6A, COX6A2, HTRA4, OR14A2, TDRD1, HKDC1, AWAT1, CAMK1, NTN3, ZNF436, GOLGA8R, SLC35G6, MIOX,
ABCA4, H2AC1, TAF9B, PHACTR4, POLD3, SPACA5, PCDHA2, OLIG1, KLHDC1, ELOVL1, ZNF23, OR2B6, MYOCOS, POTEE, ITPKA, CCN3, PSTPIP1, PRSS54, HIF3A, IRAK2, CLEC20A, GJC2, HLA-DPA1, PRPS1, KCND1,
RBL1, MYL10, ATP13A4, SERINC4, TMEM176A, MEIS2, S100Z, TXNDC11, SELE, ITIH4, ASTL, UMODL1, KGD4, EPB41, ADCY4, PRAC2, SLC9A8, ADTRP, SAA2, GREM2, TCP11X2, TXNDC8, PIGZ, TMEM235, KHK,
PTCH1, FPR2, ANXA10, NKX3-1, PLGLB2, EMP1, PEAK1, THEMIS, ARHGEF26, GARIN4, AFM, CFHR4, IP6K3, GNL2, PPP1R10, GDNF, RCCD1, PDF, RHCG, AKR7L, BHLHA9, DEPDC7, ATP6V0E2, UBA7, TBX10,
RASSF10, CCDC196, ZC3H11B, TAF7L, CPB1, ZFP64, ZNF229, FAM163A, TF, DBI, ABCA6, A2M, CD274, CBY2, CHRDL2, NPIPB9, UCP3, FBXO39, TOPAZ1, EOMES, PDK4, SACK1B, SSTR1, NIPAL1, TRIM55,
WFDC8, ATAD2, KLK15, SPMIP11, GALNT4, OR2A14, KLK11, MED31, LTB, GLCE, NCCRP1, MROH1, GAL3ST2, FMO1, HMX3, PHAX, CDKN2A, TSHZ1, SERPINB3, OR56A4, GPRASP3, STMND1, DPP10, CRH, PAX2,
AKNAD1, ECE2, AGAP9, OR13A1, ZNF575, SLC6A12, DIRAS3, TBX21, TCEA3, C1orf141, PCARE, LIX1, BCL2L15, CDH12, UGT2A1, RP1, KCNQ5, PRSS38, GPR160, EVA1B, LPXN, GJB1, C16orf78, GMDS, GPR78,
ZNF831, GRAP, SLC4A1, SNRNP48, TRAPPC3L, KCNIP1, HIPK4, RIC8A, FAM32A, SLC6A2, RHOV, OR2T8, SH2D1B, ITIH3, SMIM22, NPIPA7, NEU4, GPR22, CEACAM5, OR51I2, C19orf73, CFAP54, KLRK1, KATNB1, WASHC1,
LRRC57, NUP188, GGT1, P2RX1, DNAAF1, NRIP1, GALNT5
